Gene list: CPC017 A549 24H-medrysone-10.0
Species: Homo sapiens
Database: Enrichr library LINCS L1000 Chem Pert
Set type: genes differentially expressed after treatment with a drug or compound
Resource: https://clue.io/

Up-regulated or higher (74):
ABCD3 ABI2 ACO2 ADAP1 ADH5 ADRA2A ADRA2B AIF1 AKAP13 AKT3 ALDH6A1 AP3D1 APEH APOE ARFIP1 ARID5B ASB4 ATF4 ATG9A B9D2 BMAL1 BTBD2 C11orf71 CASP6 CCDC144A
CCDC59 CCHCR1 CCL8 CCNB2 CD58 CD86 CENPN CLDN18 CNOT3 CNOT8 CORIN CREB3L1 CXCR3 CYP1A2 CYTH1 EDA2R EHD2 EIF3M ETF1 FRZB GINS2 GSTZ1 HAT1 IFT81 IL21R
LAP3 LGI1 MAP2K2 MOG P2RY13 PIN1 PKLR PLS1 PRCP PRDX1 RELB RGS5 RPL18 RRN3 SIRT3 SMYD3 TRIM13 USP14 WASHC3 WSB2 ZC3H7B ZNF132 ZNF451 ZNF862

Down-regulated or lower (50):
PROS1, PODNL1, ATXN2L, GNPDA1, KIF14, BRD3OS, EIF4EBP1, CAP2, CARMIL1, XPNPEP2, TANC2, NALF2, NEU2, ALX3, SNHG20, DRAM1, NOS3, AKT1, PYY, HDC, PPID, CDH17, SH3BP5, NOSIP, DKK3,
KRT5, CTTN, LILRB3, EPB41L1, CDKN2D, AOAH, MVB12B, GP9, RNMT, NPC1, DLEC1, NR3C1, IDUA, C6orf62, ADK, TALDO1, FTSJ1, BIN1, NRG1, ASS1, NPAS1, ARMC9, LRP3, ARHGAP35, CCP110
